LJP006 HCC515 24H-dasatinib-0.37
Homo sapiens, Enrichr library LINCS L1000 Chem Pert

Set type: genes differentially expressed after treatment with a drug or compound
Resource: https://clue.io/

Up-regulated or higher (97):
DAB2, ABAT, PAPSS2, CD44, RBM47, IFITM2, GUSBP11, C1S, TTC39A, DSP, IGL, CFD, S100A8, NEU1, SAT1, VAT1, PPL, VAMP1, SERPINF1, ORAI3, GLUL, SEL1L, RPS4Y1, PBXIP1, HEY1,
WDR19, SLC2A10, MVP, SCGB2A2, BEX3, MXRA7, SEL1L3, FGB, QPRT, IGHM, NDRG1, CYP4B1, EPHA3, S100A9, TOX3, GOLGB1, H2AC6, PDZK1IP1, CAST, SPP1, FGA, IGKC, SLC1A1, HSP90B1, H2BC5,
SLPI, PERP, FGG, FARP1, RARRES1, HDLBP, NUPR1, SCNN1A, CEBPD, EPHX1, C3, PEG3, CHGB, EIF4B, PIK3R3, SERINC3, CCDC28A, NEAT1, CARMIL1, IGKV4-1, ASS1, WIPI1, CP, KAT6B, CAPN1,
CPD, ZNF91, MUC1, LCN2, BBS1, KDM5A, CRABP2, FLRT3, CFB, XBP1, TNFSF10, AGTR1, S100P, FOXO4, FGFR4, EDEM1, CCNG2, SPINK1, VTCN1, TIMP1, ATP9A, TOM1L1

Down-regulated or lower (55):
- ARL4C (ARF like GTPase 4C)
- AXL (AXL receptor tyrosine kinase)
- BARD1 (BRCA1 associated RING domain 1)
- CCL2 (C-C motif chemokine ligand 2)
- CCN1 (cellular communication network factor 1)
- CCND1 (cyclin D1)
- CCP110 (centriolar coiled-coil protein 110)
- CDC25A (cell division cycle 25A)
- CDCA4 (cell division cycle associated 4)
- CTNNAL1 (catenin alpha like 1)
- CXCL14 (C-X-C motif chemokine ligand 14)
- DLC1 (DLC1 Rho GTPase activating protein)
- DTL (denticleless E3 ubiquitin protein ligase adapter)
- DUSP7 (dual specificity phosphatase 7)
- EIF4E (eukaryotic translation initiation factor 4E)
- EPHB2 (EPH receptor B2)
- EZH2 (enhancer of zeste 2 polycomb repressive complex 2 subunit)
- F2RL1 (F2R like trypsin receptor 1)
- FKBP14 (FKBP prolyl isomerase 14)
- FOSL1 (FOS like 1, AP-1 transcription factor subunit)
- GAL (galanin and GMAP prepropeptide)
- GBP1 (guanylate binding protein 1)
- GCH1 (GTP cyclohydrolase 1)
- GEM (GTP binding protein overexpressed in skeletal muscle)
- GLIPR1 (GLI pathogenesis related 1)
- GPER1 (G protein-coupled estrogen receptor 1)
- GREM1 (gremlin 1, DAN family BMP antagonist)
- H2BC8 (H2B clustered histone 8)
- HBEGF (heparin binding EGF like growth factor)
- IER3 (immediate early response 3)
- IGFBP5 (insulin like growth factor binding protein 5)
- JUN (Jun proto-oncogene, AP-1 transcription factor subunit)
- KHDRBS3 (KH RNA binding domain containing, signal transduction associated 3)
- MCM10 (minichromosome maintenance 10 replication initiation factor)
- NETO2 (neuropilin and tolloid like 2)
- PHLDA1 (pleckstrin homology like domain family A member 1)
- PHLDA2 (pleckstrin homology like domain family A member 2)
- PLAC8 (placenta associated 8)
- PLAT (plasminogen activator, tissue type)
- PLCB3 (phospholipase C beta 3)
- RRM2 (ribonucleotide reductase regulatory subunit M2)
- RTN1 (reticulon 1)
- SLC20A1 (solute carrier family 20 member 1)
- SLC43A3 (solute carrier family 43 member 3)
- SNRPG (small nuclear ribonucleoprotein polypeptide G)
- THBS1 (thrombospondin 1)
- TIAM1 (TIAM Rac1 associated GEF 1)
- TMEM158 (transmembrane protein 158)
- TMPO (thymopoietin)
- TNC (tenascin C)
- TPM1 (tropomyosin 1)
- TUBA4A (tubulin alpha 4a)
- TXNDC9 (thioredoxin domain containing 9)
- VRK1 (VRK serine/threonine kinase 1)
- WEE1 (WEE1 G2 checkpoint kinase)
